molindone-4784
Homo sapiens, Harmonizome dataset CMAP Signatures of Differentially Expressed Genes for Small Molecules

Set type: small molecule perturbation
Association: gene-small molecule associations by differential expression of gene following small molecule perturbation
Measurement: gene expression by microarray

Increased expression (99):
TRADD, REM1, GPD2, PRKCH, RAD51B, RNF6, DEFA4, CCNE2, PTCRA, RBBP9, TFPI2, BTF3P11, AIPL1, ARFGEF1, SOS2, TARP, TMPRSS4, MBTD1, ZNF304, BTRC, MAP3K2, PLXNC1, HOXA6, BRINP2, CALM1,
MCM3AP, IMPG2, STMN1, CALD1, EXOC5, F2RL1, MAPK1, VPS13D, PBOV1, SOS1, BMP2K, TMEM212, TNFRSF11B, SLC34A2, ELP1, RYK, REPS1, LINC03124, RFPL3, MCL1, NDOR1, TSC2, CIDEB, IKZF1, CLIC2,
MS4A1, DLC1, PICALM, CSF2, SRD5A3, CA1, CRMP1, SLC12A4, KCNMA1, KMT5A, SLC1A7, WDR55, NXPE3, DLX2, FAS, LDLRAD4, PRIM2, CWF19L1, ITPR1, TCP10L3, XYLB, VARS1, ZNF45, ALDOB, RCAN3,
FAXDC2, AKAP8L, CYLD, RAB11B, VCAN, FABP3, ATP6V1A, ACOXL, PLEKHB1, DNAJB4, CD8B, SMAD5, RBM12B-AS1, TFAP2C, TAGLN3, CD6, PRB1, CHKB, C8ORF60, CASP4, UPF3A, GPC1, PVR, PAFAH2

Decreased expression (100):
- ABHD14A (abhydrolase domain containing 14A)
- ADCY6 (adenylate cyclase 6)
- AHDC1 (AT-hook DNA binding motif containing 1)
- ANKZF1 (ankyrin repeat and zinc finger peptidyl tRNA hydrolase 1)
- ARHGEF5 (Rho guanine nucleotide exchange factor 5)
- ATXN2 (ataxin 2)
- B3GALT4 (beta-1,3-galactosyltransferase 4)
- B4GALT2 (beta-1,4-galactosyltransferase 2)
- BBC3 (BCL2 binding component 3)
- BCR (BCR activator of RhoGEF and GTPase)
- CAPG (capping actin protein, gelsolin like)
- CAPN1 (calpain 1)
- CLDN9 (claudin 9)
- CRIP1 (cysteine rich protein 1)
- CST6 (cystatin E/M)
- CWC25 (CWC25 spliceosome associated protein)
- DNAJB2 (DnaJ heat shock protein family (Hsp40) member B2)
- DOC2A (double C2 domain alpha)
- DPM2 (dolichyl-phosphate mannosyltransferase subunit 2, regulatory)
- DSCAM (DS cell adhesion molecule)
- EGLN2 (egl-9 family hypoxia inducible factor 2)
- EPB41L5 (erythrocyte membrane protein band 4.1 like 5)
- EVPL (envoplakin)
- FBXO22 (F-box protein 22)
- FGGY (FGGY carbohydrate kinase domain containing)
- FKBP10 (FKBP prolyl isomerase 10)
- FSD1 (fibronectin type III and SPRY domain containing 1)
- FURIN (furin, paired basic amino acid cleaving enzyme)
- GBP2 (guanylate binding protein 2)
- GCHFR (GTP cyclohydrolase I feedback regulator)
- GLB1L2 (galactosidase beta 1 like 2)
- GLS2 (glutaminase 2)
- GNAI2 (G protein subunit alpha i2)
- GNL3LP1 (G protein nucleolar 3 like pseudogene 1)
- H1-2 (H1.2 linker histone, cluster member)
- HDAC4 (histone deacetylase 4)
- HLA-DRB1 (major histocompatibility complex, class II, DR beta 1)
- IFIT1 (interferon induced protein with tetratricopeptide repeats 1)
- INPPL1 (inositol polyphosphate phosphatase like 1)
- ITGA3 (integrin subunit alpha 3)
- ITGA5 (integrin subunit alpha 5)
- KCNK15 (potassium two pore domain channel subfamily K member 15)
- KIAA0894
- KLC2 (kinesin light chain 2)
- KLF3 (KLF transcription factor 3)
- LRIG1 (leucine rich repeats and immunoglobulin like domains 1)
- LRP3 (LDL receptor related protein 3)
- LRP5 (LDL receptor related protein 5)
- MAPKBP1 (mitogen-activated protein kinase binding protein 1)
- MED24 (mediator complex subunit 24)
- MINDY1 (MINDY lysine 48 deubiquitinase 1)
- MITF (melanocyte inducing transcription factor)
- MOSPD3 (motile sperm domain containing 3)
- MRNIP (MRN complex interacting protein)
- NCS1 (neuronal calcium sensor 1)
- NKAIN1 (sodium/potassium transporting ATPase interacting 1)
- PACSIN3 (protein kinase C and casein kinase substrate in neurons 3)
- PELP1 (proline, glutamate and leucine rich protein 1)
- PHACTR4 (phosphatase and actin regulator 4)
- PIK3C2B (phosphatidylinositol-4-phosphate 3-kinase catalytic subunit type 2 beta)
- PIP5K1C (phosphatidylinositol-4-phosphate 5-kinase type 1 gamma)
- PLEKHM2 (pleckstrin homology and RUN domain containing M2)
- PLOD1 (procollagen-lysine,2-oxoglutarate 5-dioxygenase 1)
- PTPRU (protein tyrosine phosphatase receptor type U)
- RAB11FIP5 (RAB11 family interacting protein 5)
- RAD54L2 (RAD54 like 2)
- RBM10 (RNA binding motif protein 10)
- RIPK1 (receptor interacting serine/threonine kinase 1)
- RPL23AP32 (ribosomal protein L23a pseudogene 32)
- RTL10 (retrotransposon Gag like 10)
- S100A6 (S100 calcium binding protein A6)
- SCMH1 (Scm polycomb group protein homolog 1)
- SEMA4A (semaphorin 4A)
- SLC39A7 (solute carrier family 39 member 7)
- SLC9A1 (solute carrier family 9 member A1)
- SLIT2 (slit guidance ligand 2)
- SPSB1 (splA/ryanodine receptor domain and SOCS box containing 1)
- STX5 (syntaxin 5)
- STXBP2 (syntaxin binding protein 2)
- SUGP1 (SURP and G-patch domain containing 1)
- TCTA (T cell leukemia translocation altered)
- TGFB1I1 (transforming growth factor beta 1 induced transcript 1)
- TH (tyrosine hydroxylase)
- THEM6 (thioesterase superfamily member 6)
- TIMM17B (translocase of inner mitochondrial membrane 17B)
- TMED1 (transmembrane p24 trafficking protein 1)
- TMEM121 (transmembrane protein 121)
- TRABD (TraB domain containing)
- TRAF2 (TNF receptor associated factor 2)
- TRAIP (TRAF interacting protein)
- TRPV1 (transient receptor potential cation channel subfamily V member 1)
- TSPO (translocator protein)
- TUBA3D (tubulin alpha 3d)
- UPP1 (uridine phosphorylase 1)
- VWA1 (von Willebrand factor A domain containing 1)
- WDR19 (WD repeat domain 19)
- ZBED1 (zinc finger BED-type containing 1)
- ZMAT5 (zinc finger matrin-type 5)
- ZNF134 (zinc finger protein 134)
- ZNF324 (zinc finger protein 324)
